Gene list: ADCK3 knockdown 96h HEPG2
Species: Homo sapiens
Database: Enrichr library L1000 Kinase and GPCR Perturbations
Set type: genes differentially expressed after knockdown, knockout, mutation or overexpression of the named gene
Resource: https://clue.io/

Up-regulated or higher (300):
A4GNT, AANAT, ACHE, ADAMTS6, ADCY10, ADGRB2, ADGRF1, ADM2, ADRA1A, ADRB2, AGAP2, AIPL1, ALK, ANKMY1, ARHGEF16, ARSD, ASB1, ATP8B3, ATPAF2, ATXN7L1, B3GALT4, BCL2, BTRC, C14ORF56, C19orf73,
C3orf36, C5AR2, CACNA1B, CACNA1C, CACNA1G, CACNG2, CAPN11, CARD14, CDK2, CDX4, CEP41, CHRNA4, CHRNB4, CHRNG, COLQ, CPE, CPLANE2, CRADD, CRHR1, CRHR2, CRYBB2P1, CTAGE1, CYP2U1, DALRD3, DCAKD,
DGCR2, DHRS12, DNAJC4, DNASE1, DOCK9, DRD2, DSTYK, DYRK1B, ECEL1, EEF1G, ELL, EPB41L5, ESRRB, EXOC2, EXOC6B, EXOC7, FBXL18, FETUB, FILIP1L, FKBP4, FKRP, FLJ20712, FNDC8, FOXP3, FRAS1,
FSTL4, GAB1, GAPDH, GFM1, GIPR, GJC2, GLP1R, GMEB2, GNAT1, GNL1, GOLGA8G, GOSR2, GPR137, GPR45, GPR68, GPR75, GUCY2F, H2AC4, H2BC11, H3C12, H4C1, H4C2, H4C7, H6PD, HES2,
HLA-DRB6, HMHB1, HNRNPA0, HR, HS3ST3B1, HS6ST1, HUNK, IDUA, IGSF9B, IKZF1, IL23A, IL25, INHA, INSRR, IQCE, IQSEC3, KCNA1, KCNA10, KCNJ10, KCNJ14, KIAA0040, KIAA0509, KIAA1614, KLF17P1, KLHL12,
KLHL20, KMT2D, KRT35, KRT83, KRT85, KRTAP1-1, KRTAP5-9, LATS1, LCOR, LCT, LFNG, LGALS13, LIMD1, LINC02249, LOC79999, LPAL2, LPCAT3, LZTS1, MAGEC3, MAML1, MAML3, MAPK11, MAPK4, MAPK8IP2, MARK2,
MAU2, MBL1P, MCC, MED14, MED31, MEGF8, MGAT3, MKS1, MLN, MMP20, MMP24, MPPED1, MRPS14, MTERF4, MTNAP1, MTNR1A, MUSK, NCR2, NEK1, NEUROG3, NOS1, NXPH4, NYX, OMP, OR11A1,
OR1E1, OR3A1, OR3A2, OR3A3, OR7A17, OSBPL7, OTOF, OTUB1, OVOL1, OXT, PACS1, PAX1, PAX3, PAX4, PCDHB17P, PDX1, PEG10, PHEX, PI4K2A, PIGO, PIN4, PLA2G5, PLA2R1, PLEKHH3, POFUT2,
POLM, POU3F4, PPBPP2, PRDM16, PRKACG, PRKCG, PRKN, PRX, PSKH1, PSORS1C1, PSPN, PTPN21, PTPRJ, RARB, RASGRP2, RFX1, RGP1, RGS6, RHBDL1, RING1, RNASEL, RNF17, RPL23A, RPL30, RPL37,
RPL41, RPS10, RPS18, RPS24, RPS3A, RRH, RS1, RUNX1, RXRB, SAA3P, SCAND2P, SCN2B, SCNN1D, SCRN3, SEMA7A, SIGLEC8, SIK2, SIRT5, SIT1, SLC2A4, SLC49A3, SLC4A5, SMNDC1, SPATA6L, STAM2,
STEEP1, SUGP1, SZT2, TAF6L, TAS2R14, TBC1D29P, TBX1, TCP10L, TEX13A, THAP3, TIAM2, TIMP1, TLX2, TMEM143, TMEM259, TMEM59L, TMEM63A, TMEM80, TOM1L2, TRAPPC14, TRBV10-2, TRD, TREH, TRPM3, TRPV5,
TSKS, TTPAL, TUBA8, TUT1, USP29, VENTXP1, VN1R1, VWA7, WRNIP1, XCR1, ZBTB1, ZBTB7A, ZER1, ZFPL1, ZFTRAF1, ZMAT5, ZNF132, ZNF154, ZNF205-AS1, ZNF221, ZNF224, ZNF335, ZNF343, ZNF79, ZSCAN32

Down-regulated or lower (300):
TEFM, SGK2, KDELR2, SLCO5A1, CNGB3, PHAF1, LARP4B, BABAM2, KCNN1, FOXE3, FOXJ3, AUNIP, AHI1, KIR2DL2, LRP5L, PTPN11, CUL2, MYEF2, IFNA2, DHRS7B, APEX1, STARD8, RSU1, ZNF516, SCIN,
ZNF197, MADCAM1, HDDC2, CABIN1, KDM4C, PYGL, ATG7, NAV3, IFNB1, USP32, CRYBB2, PCDHB1, CDC14A, CRYGC, SLTM, GTSE1, FOXL1, ZIC4, NUDT7, CALM2, SSTR5, MNT, ENTREP3, RIMS2, GABRR2,
PAPPA2, LARGE1, PRLH, ADRB1, ZFP2, RDH8, PRKCD, SPART, BCL9, COQ8A, MTNR1B, AGRP, SMARCC1, KCNA2, SOCS3, OSM, DOK2, LINC00115, LOC100131298, HSPB1, HOXD13, ATP8B4, EN2, MTMR12, IKBKG,
TTF1, TIMELESS, SETDB1, USP2, TMCO1, NOL12, VSX1, ZNF280A, GML, RBL1, CXXC4, ENTPD2, LOC100507009, SLC19A1, CLTC, SMG7, PDPR, LONRF3, HNRNPA3P1, UTP6, RPRD2, ARHGAP11A, RNMT, ETFB, XPO4,
HYMAI, FLCN, SP4, MTF1, HRC, VPS39, KIF2A, HOXD10, RIN3, RIF1, CDKL1, TXLNA, LILRA1, TTC38, TMEM212, IMPG2, PLEKHO2, NCBP1, ANP32B, TUB, AARSD1, ANGPT4, RERE, GMPPB, ZNF37BP,
XRCC6, SLC8A1, MYCNOS, PYGO1, POLDIP2, GRIP2, DENND4B, BRAP, SIGLEC7, ADNP2, IL17A, BRAF, ERCC6L, FAM149A, SYDE1, SACK1E, DRG1, NCOA3, CHRNB3, ERC2-IT1, ZBTB7C, ATP5F1C, ITSN1, PISD, PADI1,
UBOX5, COX10, DCTD, MYH7B, LYVE1, SNX6, ADAM20, FOXD2, CDH10, SCNN1G, BFSP1, FNDC11, SEC23B, XYLB, PACC1, DUT, TOMM22, GPR31, TRIO, BRD7P3, LIPE, ABI2, S100A4, TUBA1C, NRXN1,
LRRC37BP1, AKAP13, CEP152, OR10C1, ZCCHC4, HOXB5, IBTK, FBXO40, ZSCAN12, THOC5, POGZ, MINAR1, CEP43, STX2, GDI2, DNAJA4, RPA4, RPL32, TOE1, MOS, LINC00339, GLUD2, NME1, ELOA, RBMS2,
BCORL1, C11orf16, WDTC1, APOL6, TBL2, HOXB6, BLVRA, SHH, FGF8, MED8, TUBA1B, LOC644450, KLHL36, TNXB, WRAP53, NT5M, FN1, UBE2B, OPRL1, USP24, APAF1, CACNG1, TMEM238L, RPS12, FOLR2,
H2AP, RIPK2, CYRIB, MIF, UBAP2L, PKN1, CRYBA1, JTB, PARD3, CAPZB, CNOT9, SUPT20H, ZNF609, ERN2, HDGF, SELENOF, ACKR5, TUFM, CCN2, ATP2C2, SIM1, ASPHD1, MTPAP, UTP20, UBP1,
BCKDK, STAT6, DRD4, DHX38, RGS12, C9orf40, SLC16A5, GNAZ, PMM2, SPG21, ART1, ST8SIA2, UTP18, MORF4L2, PCDHA5, STMN1, DDX50, PLIN2, ICMT, HTR1D, PCCA, SPTBN1, FARP2, PDCD6, FAM120A,
FAM120C, YME1L1, HSF2, REEP4, PFN1, KHDRBS2, RTN4, FZD9, PHF3, UGGT1, RBM26, CHAD, P2RX2, GTPBP4, MATR3, PPIA, CDKAL1, PTPN12, CDC25A, DDX28, NUDC, SRSF10, NFIL3, PAK4, TBX19
